# GSE182680,GSE182683 5 V 6 DEXAMETHASONE HUMAN

Organism: Homo sapiens
Source: Enrichr library RummaGEO DrugPerturbations 2025
Set type: genes differentially expressed after treatment with a drug or compound
Resource: https://rummageo.com/

Up-regulated or higher (1523):
AAGAB AAK1 AARS1 ABAT ABCB8 ABCC5 ABCD3 ABCF1 ABHD12 ABHD2 ABL2 ABR ACAA2 ACACA ACADSB ACD ACIN1 ACLY ACOD1 ACOT7 ACSS1 ACTN1 ACTN4 ACTR2 ADA2
ADAR ADARB1 ADCY7 ADCY8 ADGRE5 ADM2 ADNP AFF1 AGAP9 AGO1 AGO2 AGPAT1 AGPAT3 AHCYL1 AHCYL2 AHDC1 AIDA AK1 AKAP1 AKAP11 AKAP17A AKIRIN2 AKNA AKT2 ALDH3A2
ALDH5A1 ANAPC2 ANGEL1 ANKFY1 ANKRD11 ANKRD52 ANKS1A ANP32A ANP32B ANTXR1 ANXA1 ANXA2 ANXA4 ANXA5 ANXA7 AP1G1 AP2A1 AP2B1 AP2M1 AP3D1 AP3M1 APAF1 APEX1 APH1A API5
APLP2 APMAP APOBEC3C APOL6 APP AREL1 ARF1 ARF3 ARF6 ARFGAP1 ARFGEF2 ARHGAP11A ARHGAP17 ARHGAP19 ARHGAP23 ARHGAP29 ARHGAP30 ARHGAP33 ARHGAP35 ARHGEF1 ARHGEF39 ARID1A ARID1B ARL4C ARMH3
ARPC1A ARPC1B ARPC5L ASCC2 ASNS ASPNAT ASS1 ASXL2 ATAT1 ATF5 ATF6B ATF7 ATIC ATN1 ATP11A ATP13A1 ATP13A3 ATP1A4 ATP1B3 ATP2A2 ATP2B1 ATP5F1B ATP5F1E ATP6V0C ATP6V0E2
ATPAF1 ATRN ATXN10 ATXN1L ATXN2 ATXN2L AUTS2 B3GAT1 B4GALNT1 B4GALT1 B4GALT5 B4GALT6 BANF1 BAZ1B BAZ2A BCL11A BCL2L11 BCL2L12 BCL7B BCL9 BICD1 BICRA BICRAL BMP4 BMS1
BOD1L1 BPTF BRAT1 BRCA1 BRD1 BRD2 BRD3 BRD4 BRD9 BRK1 BRPF3 BST2 BTBD7 BTRC C18orf54 C1D C1orf159 C20orf96 C21orf58 C2CD3 C2CD5 C8orf33 CALCOCO2 CALM1 CALM3
CALU CAMK1D CAMK2G CAMTA2 CAP1 CAPZB CARMIL1 CARMIL2 CARS1 CASP2 CBFA2T2 CBFA2T3 CBFB CBL CBX1 CBX5 CBX6 CC2D1B CCAR1 CCAR2 CCDC120 CCDC124 CCDC47 CCDC69 CCDC86
CCDC88C CCDC97 CCNJ CCNK CCNL2 CCT7 CD28 CD300A CD44 CD5 CD7 CDC16 CDC25B CDC42BPA CDC73 CDCA2 CDCA7 CDCA8 CDH24 CDK11B CDK12 CDK19 CDK2 CDK2AP1 CDK4
CDK5RAP2 CDK5RAP3 CELF2 CELSR2 CENPO CENPT CEP104 CEP250 CEP41 CEP85 CERT1 CHAMP1 CHMP4B CHRAC1 CHRNA3 CHST15 CIC CIRBP CIZ1 CKAP2L CLCN3 CLCN6 CLCN7 CLDN15 CLIC4
CLPTM1 CLSTN1 CLUH CMIP CMTM3 CNDP2 CNOT11 CNOT3 CNOT6 COASY COL6A2 COLGALT1 COMMD4 COMMD7 COPA COPG1 COPG2 COPS6 COPS7B CORO1A CPNE1 CPSF1 CPSF7 CPT1A CPVL
CREB3L2 CREBBP CREG1 CREM CRTAP CRYZL1 CSGALNACT2 CSNK1D CSRNP2 CSTB CSTF2 CSTF3 CTDNEP1 CTDSP2 CTNNA1 CTPS1 CTR9 CUL1 CUL2 CUX1 CYB5B CYB5R3 DARS2 DAXX DAZAP1
DBF4B DBT DCAF1 DCAF7 DCTN1 DCTN5 DCTPP1 DDHD1 DDHD2 DDI2 DDIT4 DDX1 DDX18 DDX19B DDX39A DDX39B DDX3X DDX42 DDX46 DDX5 DDX56 DDX6 DDX60 DEF6 DENND1C
DENND4B DENR DGCR8 DHCR24 DHX16 DHX33 DHX36 DHX57 DHX9 DIAPH1 DIDO1 DIP2B DKC1 DLG5 DLGAP4 DMAP1 DMPK DNAJA1 DNAJB11 DNAJB6 DNAJC13 DNAJC2 DNAJC7 DNM1 DNM2
DNMT1 DNPEP DOCK5 DOCK6 DOCK8 DOCK9 DONSON DOT1L DPAGT1 DPP7 DPP8 DPP9 DPY19L3 DROSHA DSCAM DST DTNBP1 DTX1 DTX3L DUSP6 DUSP7 DVL3 DYNC1H1 DYNC1LI2 DYNLL1
DYNLL2 E2F3 EBNA1BP2 ECHS1 ECM1 EDC3 EDEM1 EDRF1 EEFSEC EFTUD2 EIF1 EIF1B EIF2AK1 EIF2AK2 EIF2AK4 EIF2B4 EIF3A EIF3J EIF4EBP2 EIF4G1 EIF4G2 EIF4G3 EIF5B ELAVL1 ELMO2
ELOF1 ELOVL5 ELOVL6 ELP5 EMD EML4 ENC1 ENGASE ENOSF1 ENPP1 ENTREP3 EP300 EP400 EPB41 EPDR1 EPG5 EPS15 ERAL1 ERAP2 ESF1 ESPL1 ETS1 ETS2 ETV5 EWSR1
EXOG EXOSC10 EXTL3 EZH2 EZR FAM107B FAM120A FAM217B FAM219B FAM241B FAM91A1 FANCA FANCI FARSB FASN FBRS FBRSL1 FBXL18 FBXO11 FBXO41 FBXO9 FBXW2 FCHSD2 FECH FERMT3
FKBP1A FKBP3 FKBP5 FLOT2 FMNL1 FMR1 FOSL2 FOXB1 FOXJ2 FOXM1 FOXP4 FOXRED2 FRA10AC1 FUBP3 FUS FXYD6-FXYD2 FYCO1 FYN G3BP2 GABARAP GABARAPL2 GABBR1 GALNT6 GANAB GAR1
GARS1 GART GATAD2B GATD3 GCN1 GFPT1 GGA3 GHITM GID8 GIGYF1 GINS1 GJD3 GLIPR2 GLYAT GLYR1 GMDS GMIP GNA12 GNAI2 GNAO1 GNB1 GNB2 GNPNAT1 GOLGA8A GOLGB1
GOLM1 GOLT1A GORASP2 GOT2 GPAA1 GPATCH1 GPATCH4 GPATCH8 GPD1L GPHN GPR107 GRIK5 GRIPAP1 GRN GSE1 GSK3A GSPT1 GSTM2 GTF2I GTF3C2 GTF3C4 GTSE1 GUSB H2AZ2 HACD2
HADH HAUS5 HCFC1 HCLS1 HCN3 HDAC1 HDAC4 HDGFL3 HDHD2 HEATR1 HECTD3 HEG1 HELZ2 HERC2 HERPUD1 HEXA HEXIM1 HGH1 HGSNAT HIF1AN HIPK1 HIPK2 HIRA HIVEP3 HLCS
HM13 HMCES HMG20A HMGB1 HMGB3 HMGCS1 HMGN3 HMGN5 HNRNPA2B1 HNRNPAB HNRNPD HNRNPH1 HNRNPH3 HNRNPK HNRNPM HNRNPU HNRNPUL2 HOMER2 HPRT1 HS3ST3B1 HSP90B1 HSPA5 HUWE1 HYCC2 IARS1
ICE1 ICE2 IDS IFFO2 IFI16 IFI44 IFNAR1 IFNAR2 IFRD1 IFT122 IFT56 IGF1R IGSF9B IL2RB IL2RG IL4R ILF3 ILRUN IMMT IMPDH1 INF2 INPP4A INTS3 INTS7 IP6K1
IPO8 IPO9 IQGAP1 IQGAP2 IQGAP3 IQSEC1 IREB2 IRS2 ITGA6 ITGAE ITGB1BP1 ITPRIP ITSN2 IVD JMJD7-PLA2G4B JPT2 JRK KANSL1 KANSL3 KAT2A KAT6A KAT6B KBTBD2 KCNH8 KCTD7
KCTD9 KDELR1 KDELR2 KDM2A KDM6B KDSR KHDRBS1 KIAA1549 KIAA1671 KIDINS220 KIF11 KIF18B KIF1B KIF21B KIF3B KIF4A KIFBP KLC3 KLF3 KLHDC10 KLHL29 KLHL42 KMT2A KMT2B KMT2D
KPNA2 KPNA3 KPNB1 KRI1 KSR1 L2HGDH LANCL1 LARP1 LARP4B LARS2 LASP1 LDHD LENG8 LGALS3BP LMBR1 LMF2 LMLN LMNB1 LMTK2 LOC102724560 LPAR2 LPCAT1 LPGAT1 LRCH4 LRP12
LRP6 LRP8 LRRFIP1 LSM10 LSM14A LTB4R LUC7L2 LUC7L3 MACROH2A1 MADD MAFG MAGED1 MAGOHB MAML1 MAN1B1 MAN2A2 MAN2B2 MAN2C1 MAP1LC3B MAP1S MAP2K1 MAP2K3 MAP2K6 MAP2K7 MAP4
MAP4K1 MAP4K4 MAP4K5 MAPRE1 MARCKSL1 MARF1 MARK2 MAT2A MAVS MBD1 MBD4 MBD6 MBNL3 MBTD1 MBTPS1 MCCC2 MCM10 MCM3AP MCM6 MDC1 MED10 MED14 MED23 MED25 MED4
MEF2D MEGF8 MELK MEN1 METTL16 METTL17 METTL4 MFGE8 MFHAS1 MFN2 MFSD12 MFSD6 MGRN1 MICAL1 MICAL2 MICOS10 MIDN MIGA2 MLEC MLLT1 MLLT11 MLLT6 MLST8 MLXIP MOB3A
MON1B MORC2 MORF4L1 MPHOSPH8 MRFAP1 MRPL12 MRPL15 MRPL40 MRTFB MSANTD2 MSH2 MSN MTCL2 MTFR2 MTHFD1 MTHFD1L MTMR1 MTMR10 MTMR12 MTOR MTPN MTX3 MYBL2 MYD88 MYEF2
MYH10 MYRF MYSM1 NAA60 NADK NAGA NAGK NAPSA NARS1 NASP NBDY NBEAL2 NBPF1 NBPF11 NCAPD2 NCAPG NCAPG2 NCAPH NCBP2 NCBP3 NCOA1 NCOA3 NCOA5 NCOA6 NCOA7
NCOR1 NCOR2 NCSTN NDC80 NDOR1 NDST2 NEK9 NELFCD NEMP1 NEO1 NF1 NFATC2IP NFE2L1 NFYC NHERF1 NIBAN1 NIPSNAP2 NISCH NKG7 NKTR NMI NMT1 NOLC1 NOM1 NOP56
NPC1 NPEPPS NPIPB12 NPL NPLOC4 NPRL3 NPTN NRARP NRAS NRBP1 NRDC NSD1 NSD2 NSFL1C NSRP1 NSUN2 NT5C2 NUDC NUMB NUP153 NUP160 NUP188 NUP210 NUP214 NUP50
NUS1 NXF1 NXPE3 OAT OGA OGDH OGT ORAI2 OSBPL11 OSBPL3 OXSR1 PABIR2 PABPC1L PABPC4 PAFAH1B1 PAIP2 PAK4 PAN3 PANK1 PAPOLA PARP1 PARP10 PARP14 PARP4 PATL1
PAXIP1 PBRM1 PBX2 PCBP1 PCBP2 PCBP3 PCIF1 PCK2 PCNA PCNT PCNX3 PCYOX1 PCYT1A PDCD11 PDCD4 PDCD6IP PDE10A PDE4B PDE4D PDE4DIP PDIA3 PDIA4 PDIA6 PDPR PFDN2
PGRMC2 PHACTR4 PHB1 PHC1 PHF10 PHF6 PHF8 PHGDH PHTF1 PI4K2A PIGG PIK3CB PIK3R1 PIP4K2B PIP5K1A PIP5K1C PITPNA PITPNB PITPNM2 PITRM1 PKMYT1 PKN2 PLAGL1 PLAGL2 PLBD2
PLCH1 PLEC PLEKHB2 PLEKHG1 PLEKHG2 PLK1 PLXND1 PML PNMA1 PNN PNPLA2 POFUT1 POGZ POLDIP3 POLE POLR1A POLR2A POLR3A POLR3B POM121 POM121C PON2 POU2F2 PPARD PPIB
PPIF PPIL2 PPP1CB PPP1R10 PPP1R16B PPP1R18 PPP1R21 PPP1R9B PPP2R1A PPP2R1B PPP2R5A PPP2R5D PPP3CB PPP3R1 PPP4R3B PPRC1 PPT1 PPTC7 PRCC PRDM2 PRDX1 PREPL PRKAR1A PRKCA PRKCH
PRKCSH PRMT5 PRMT7 PRNP PROSER1 PROSER3 PRP4K PRPF19 PRPF38A PRPF38B PRPF8 PRR11 PRR12 PRR14 PRR14L PRR3 PRR36 PRRC2B PRRC2C PSAT1 PSKH1 PSMA3 PSMA4 PSMB2 PSMB6
PSMB9 PSMC1 PSMC5 PSMD1 PSMD11 PSMD12 PSMD2 PSME3 PSME4 PSMF1 PTBP1 PTGES2 PTGES3 PTK2B PTPN1 PTPN14 PTPN23 PTPN3 PTPN9 PTPRA PTPRM PUM2 PURA PXDN PXMP2
PYCR2 PYGB R3HDM1 RAB10 RAB1A RAB27A RAB33B RAB43 RAB7A RABGAP1 RAD17 RAD51 RAD54L RALA RALGAPB RANBP10 RAP1A RAPGEF1 RASAL3 RASSF3 RAVER1 RBBP6 RBCK1 RBFOX2 RBM15
RBM17 RBM23 RBM25 RBM3 RBM39 RBM42 RCAN2 RCAN3 RERE RFX7 RGS1 RGS14 RGS16 RHBDD2 RHOU RIMOC1 RIN3 RINT1 RIOK1 RIPK1 RIPOR2 RNASE1 RNASE12 RNASE7 RNASEH1
RNF10 RNF103-CHMP3 RNF144A RNF145 RNF213 RNF216 RNF24 RNF26 RNF44 RNPS1 RPAP1 RPAP3 RPIA RPN2 RPRD1B RPRD2 RRAGC RRM2 RRM2B RRP12 RRP1B RSU1 RTF1 RTF2 RTN4
RUBCN RUNX1 RUNX3 RXRB S100A10 SACM1L SAE1 SAFB SAFB2 SAMD4B SAR1A SCAF4 SCAMP2 SCAMP3 SCAMP5 SCGB1D1 SCRIB SCRN1 SDHC SEC14L1 SEC14L3 SEC16A SEC22B SEC23IP SEC24C
SEC61A1 SEC62 SEC63 SEL1L SELENOI SEMA4D SEMA7A SEPHS2 SEPSECS SEPTIN11 SEPTIN2 SEPTIN8 SERBP1 SERINC3 SETD1A SETD1B SETD5 SF1 SF3A1 SF3B3 SFMBT2 SGPL1 SH2B1 SH2B3 SH2D2A
SH3BGRL3 SH3BP2 SH3BP5 SHCBP1 SIN3A SIN3B SIPA1L1 SIRT1 SKI SLA2 SLC12A7 SLC16A6 SLC19A1 SLC1A4 SLC1A5 SLC23A1 SLC25A13 SLC25A21 SLC25A36 SLC25A5 SLC29A1 SLC30A1 SLC35A4 SLC38A1 SLC39A14
SLC39A7 SLC43A2 SLC5A6 SLC6A4 SLC6A9 SLC7A1 SLC7A11 SLC9A1 SLCO3A1 SLCO4A1 SLF2 SLFN11 SLFN5 SLIT3 SLTM SLX4 SMAD3 SMARCB1 SMARCC1 SMARCC2 SMARCD1 SMARCE1 SMC1A SMC6 SMDT1
SMG1 SMG6 SMG7 SMG9 SMTN SNAP29 SNRNP200 SNRNP27 SNRPA1 SNRPB SNRPD2 SNX1 SNX8 SOAT1 SOAT2 SON SORBS3 SORT1 SOS1 SP140L SP2 SPATA2 SPCS2 SPMIP4 SPNS1
SPOP SPRED2 SPRY4 SPTAN1 SPTLC2 SRCAP SREBF2 SREK1 SRGAP2 SRMS SRP14 SRP68 SRPK1 SRRM1 SRRT SRSF1 SRSF11 SRSF2 SRSF3 SRSF4 SRSF5 SRSF6 SSBP3 SSH1 SSRP1
SSU72 STAU1 STK32B STK4 STK40 STRA6 STRN STX16 STX1A STXBP1 STXBP2 SUN1 SUPT16H SUPT6H SV2A SVIL SYNCRIP SYNGAP1 SYNJ1 SYNRG SYPL1 SYTL1 SYVN1 TAB2 TAB3
TACC1 TACC3 TAF1 TAF15 TAF1C TAF3 TAF4 TAF6 TAF7 TAGLN2 TAOK2 TARBP1 TARDBP TATDN2 TAX1BP1 TBC1D10B TBC1D13 TBC1D20 TBC1D2B TBL1X TCAF1 TCEAL4 TCF7 TDP2 TELO2
TENT4A TENT4B TENT5C TERF2 TESK1 TET3 TEX261 TFCP2 TFDP1 TGFBR1 TGOLN2 THRAP3 TIA1 TIAL1 TICRR TIMCC TIMELESS TIMM21 TIMM44 TLK1 TLN1 TM9SF3 TM9SF4 TMBIM6 TMC6
TMC8 TMEM127 TMEM131 TMEM164 TMEM184B TMEM201 TMEM209 TMEM214 TMEM268 TMEM50A TMEM50B TMEM63A TMX4 TNFRSF14 TNKS2 TNPO2 TNPO3 TNRC18 TNRC6A TOMM6 TOP1 TOX2 TOX4 TP53 TP53BP2
TPCN1 TPD52 TPD52L2 TPM3 TPM4 TPX2 TRA2A TRAF3IP2 TRAK2 TRAM2 TRANK1 TRAPPC1 TREML2 TRIB2 TRIB3 TRIM14 TRIM25 TRIM26 TRIM44 TRIM56 TRMU TROAP TRPC4AP TRRAP TSC1
TSC2 TSHZ3 TSLIG3A TSLIG3B TTC13 TTC24 TTC31 TTF2 TTLL12 TTPAL TTYH3 TUBGCP4 TUBGCP6 TUG1 TXLNA TXN2 TYK2 U2AF1 UBA1 UBA7 UBAP2L UBE2G2 UBE2I UBE2K UBE2V1
UBE4B UBL4A UBP1 UBQLN1 UBQLN2 UBR4 UBR7 UBXN11 UBXN4 UBXN7 UCP2 UFD1 UHRF1 ULBP1 ULK1 UNC119B UPF2 UPF3B UQCRC2 UROS USB1 USP13 USP14 USP25 USP36
USP39 USP4 USP48 USP49 USP7 UTP3 UTP4 UVSSA VAC14 VAMP1 VAMP2 VANGL1 VAPB VARS1 VAV3 VCL VCP VDAC2 VEGFA VKORC1L1 VLDLR VPS26A VPS39 VPS41 VTA1
WAPL WARS1 WASF2 WASHC2A WASHC2C WASHC5 WBP11 WBP2 WDR11 WDR26 WDR41 WDR5 WDR62 WDR82 WDR91 WIPF1 WIPF2 WIZ WNK1 WWC3 WWP2 XPO7 XPOT XRCC2 YARS1
YBX3 YJEFN3 YLPM1 YTHDC2 YTHDF1 YWHAB YWHAE YWHAG YWHAQ ZBED3 ZC3H13 ZC3H18 ZC3H4 ZC3H7A ZCCHC3 ZDHHC6 ZFAND3 ZFC3H1 ZFHX3 ZFP36L2 ZFYVE26 ZKSCAN1 ZKSCAN8 ZMIZ1 ZMIZ2
ZMYM4 ZNF142 ZNF207 ZNF213 ZNF276 ZNF318 ZNF319 ZNF326 ZNF507 ZNF512B ZNF592 ZNF664 ZNF706 ZNF76 ZNF862 ZNRF1 ZRANB2 ZSWIM5 ZSWIM8 ZSWIM9 ZWILCH ZWINT ZZEF1

Down-regulated or lower (1233):
DUSP12, TRPC5, RPS20, CXCR4, EGLN1, EDEM3, ZNF18, H2BC15, MTFP1, EPN2, CSNK1G3, ETAA1, ESCO1, NT5C3A, PER2, ITGAV, THEMIS, TTK, ZNF570, ZNF180, HOMER1, SF3B1, PALS2, CASP10, BIRC3,
SMCHD1, CREBRF, CDCA7L, TIFA, MGAT4A, FCGRT, FRK, NDUFV2, CNN3, ARFGAP3, ACSL3, DUSP10, PDGFC, NUP58, OR14J1, LIFR, RTL4, CDHR1, BZW2, INTS6, RAG2, HAPSTR1, CEP295, DCK, NECTIN1,
OR11A1, ESD, FAM162A, NCOA4, ZGRF1, COMMD6, ZNF250, RSL24D1, ADAMTS17, FAM111A, RSBN1, FOS, MRPS30, FSBP, MORC3, MYB, GTF3C5, ZBTB25, ADM, CENPV, IRS1, H2BC13, TRAM1, PRKCZ, PRPS2,
MIPOL1, NUDT11, PSPC1, RPS14, CHCHD2, RORA, TKT, MARCHF7, ELF2, ST13, AMOTL1, UQCRHL, KCNB1, ANKRD49, RADX, FAM8A1, CCNL1, CWC15, H2BC17, NRN1, ZBTB10, ARHGAP15, KLHL11, SUPT4H1, FGFR1,
MAPK1IP1L, ZNF277, DMAC1, RABGGTB, TMEM45A, ADGRB2, CEP192, BEND5, PLAG1, MRC2, CCDC7, POLR2H, YPEL5, GTF3C3, PPFIA4, SOX4, OR2M3, PPP4R2, MYNN, ZNF627, REST, ZNF816, RPL32, PTPRC, PTAR1,
WSB1, SMIM26, ZNF471, ING4, PDE6D, YPEL4, H4C15, CHI3L2, ARPP21, PPA1, ATG12, RPL7A, GTF2B, TMEM65, OTOF, ATP9B, EEF1G, ZAN, PRDX5, ISG20, TAPT1, SEPTIN6, HBS1L, H2BC9, HELLS,
ZNF585B, FGFBP2, FNIP1, PCCB, IKZF2, SLC19A1, P2RY8, LDHA, ARRDC3, MYC, IKZF1, KANTR, ZEB1, KANSL1L, GADD45B, RAD21, CCDC15, RBM12, USP3, PXYLP1, INSIG1, GPCPD1, PDE3B, EEF1A2, RPL36,
PGK1, EPHX2, NACA, PSMD14, SNRK, PTEN, TBC1D10A, RPL27, PIM2, JAM3, GAS2, EPHB2, RLIM, GAN, NR3C1, EIF2A, TAF8, PIK3IP1, SFRP5, ABCC11, TTC3, UQCRB, PARD3, TMPO, MED13L,
ALDH6A1, CCSAP, PTPRU, TBC1D5, SIGLEC10, ST8SIA4, MUC16, CCNB1IP1, H2BC3, RPL18A, NETO2, DLEU7, TRIM5, ST7L, ATP23, CENPC, RAP2A, SYNJ2BP-COX16, ZNF92, CEP70, MFF, TPT1, POTEI, FBXL20, DYM,
TGDS, ZNF681, RDH11, DNAI4, HLA-B, ZNF66, PBXIP1, TCP11L2, HSD17B4, DTL, TMEM131L, CYFIP2, TLR5, TUBAL3, YEATS2, H2BC11, KDM5B, ALKBH5, CD1E, PPP1R15A, SUB1, CD81, RBM24, ZNF160, COX7C,
GBE1, PIGU, LRATD2, PPM1K, LARP1B, ERGIC1, RPS15A, CSNK1A1, ANXA2R, EXOSC6, LNPK, ABTB3, RPS25, H2AC14, UBE2J1, FAM216A, PANK3, GPR141, CNOT2, RPL15, GFI1, NPM1, BCKDHA, SLC39A10, IL32,
GLUL, TIPARP, EEF1B2, BMF, ARLN, ZNF227, RPL18, SNX20, RPS26, CDKN1C, ZFP91, ETHE1, PUS3, SETD3, ITPRID2, NEMP2, APIP, HUNK, CCDC91, MAP4K2, NUDT18, MEX3C, ZNF562, KHDRBS3, NBEA,
NPPC, MCAM, PSMA6, RASGRP1, CCNT1, SP4, MIS18BP1, ZNF395, PPP2R3B, RPS5, ARID5B, DDTL, C1orf21, CHMP1B, TMX2, CENPQ, NUP155, NRIP1, PDPK1, TRPT1, AKT3, CD38, HSPA8, ZBTB3, CARHSP1,
NFE2L3, ORMDL1, KIF20B, IDH2, ERBIN, RPL3, PAFAH2, PKM, SAMD12, PHF5A, RWDD1, DAAM2, LEF1, ZC3H15, ZNF737, SLC29A4, BID, SIAH2, MLLT3, RPS7, FBXO34, AFF2, ZMYM5, RPS27A, CLPB,
CERCAM, IFT70A, TNF, ZNF43, SUSD3, SLC12A3, ALDH3B2, LCORL, STAT5A, PMS1, PTP4A2, FRG1, HSPA6, PURG, SELENOT, MUC5B, NBAS, IL7R, PLPP1, RBMX, CA9, PTBP2, H2AC11, GPBP1, SRFBP1,
FYB1, CAMK2D, BROX, EXPH5, KCNA3, ATP5MG, CLNS1A, EIF4B, SLC40A1, YEATS4, ARG2, PFKP, CCNG1, AFG2A, RELL1, ZNF813, ZNF486, TMED4, SWT1, ZNF805, CAND1, EPB41L5, HLTF, ZCCHC7, ZNF438,
MEIOC, SELE, BTG2, ZNF548, HBP1, NDUFS4, SKAP1, ZNF557, UXT, COPS2, ZNF124, ZNF93, BUB1, NF2, CRB1, ZNF792, ZNF518B, RPN1, DNAJA2, ZNF669, ZNF184, AQP3, CENPU, RAG1, ATM,
OR5AS1, RPL27A, PHF3, SACS, RAPGEF5, RORB, VMA21, RPL36AL, ZNF101, KNSTRN, EEF2, DNAJB2, ZNF211, DARS1, SPAG9, ZNF724, TRAPPC2, RPL23, EMB, FLNB, ARHGAP21, TNFAIP8, ZNF195, ACTR1B, SDHA,
ZNF273, MUC2, COL9A3, SKIC3, FBXW7, BLTP3B, CSDE1, PFDN5, EXOC4, NCOR2, CCNH, PDK3, KNTC1, OR10K1, ZNF761, BTN3A2, XRN2, IRGQ, STAG2, RHOH, RBM27, RPL5, GMFG, GTF2H2C, CDC42EP3,
ZNF831, SACK1F, UQCRFS1, PNRC1, NEDD1, C5orf15, PSG8, RHOC, MED12, IQCM, MAN2A1, NOPCHAP1, H2AC6, IGFL4, PACC1, RPL36A, GPR174, EFNA3, ZFP1, IGFBP2, FIRRM, GRK3, AIG1, INPP5B, C1orf210,
SUGT1, FOXP1, RPL37A, ANO6, CTNNAL1, H2AC12, HINT1, PCMTD1, TLE4, GNAQ, RUBCNL, CCNDBP1, CTSC, ALMS1, TMEM116, TIPRL, ATXN3, SLCO1A2, RGCC, KAT7, ZNF329, SLAIN1, DEPDC1, RFTN1, EIF3M,
ANKRD10, COX8A, SDCCAG8, TMEM187, ZBTB11, ARL5A, RMDN1, KLHL24, RPL22L1, KATNBL1, ZNF680, EVI2A, LTA4H, MBNL1, RHOB, FAM228B, RRAGD, BCL2L1, OSBPL5, ATP7A, SNAP25, PELI2, RPS10, CHD1, ATF3,
HSPH1, PHF14, PGAM4, ACTR3, ARHGAP32, BRCA2, KPNA5, ANKRD36B, SINHCAF, PIBF1, ZNF367, CCT2, B3GNT2, CALM2, KLHL28, BARD1, SH2D1A, PAFAH1B2, RAB3GAP1, ZIK1, DDX3Y, DIS3L2, RPL35, RPS18, HIGD2A,
DUSP2, MZB1, GRHPR, UBXN1, DYRK1A, HSPA1B, EIF2S3B, LONRF3, RPS12, NFKBIA, ZNF423, ZNF644, TBC1D8B, NPAT, ZNF708, CRY1, APLF, ATL3, ZNF155, C22orf39, CA8, ATP5ME, IRF2BP2, COX6B1, BIRC2,
RPL26, CMTR2, SLC6A6, PSMG2, ACOT13, REXO5, POLR1H, SP3, ZNF292, WDR54, EIF3H, SCLT1, FBXW11, CCND3, C1GALT1, OR4F17, BNIP3, XPNPEP2, RAB4A, DCAF6, DHRS3, ERCC6L2, MMADHC, SHISA2, CLMB,
HR, MYCBP2, SENP5, SRPK2, ASTN2, SERPINA2, MYL6B, EBLN2, MYO18B, PROC, NUCB2, RPS11, CHST11, STIL, ZNF91, HLA-E, PPP6R3, ZNF267, ZNF678, NOL9, PTPMT1, RANBP2, CCR8, H2AC4, TBC1D8,
OAS1, CYP20A1, ZNF484, TNFRSF21, NDUFA12, THAP12, PHB2, LIG4, ZNF808, HDLBP, KAT8, RPL12, TMEM72, NGLY1, ABCA1, NECTIN3, FAF1, PRORP, PMS2, MXI1, HLA-A, ATP8A1, RPS23, GAPDH, ARHGEF12,
ZNF551, RABGAP1L, RASD1, LSP1, RPS27, MACC1, SCRG1, TARS1, FGGY, ZNF460, PPP1R3B, P4HA1, EIF2S3, RASEF, UBE2Q2, LTAP1, DCP2, RPS24, NUSAP1, CARD16, LRRK1, METTL18, MRPL57, ARHGAP10, CKB,
UIMC1, TEX19, IPO7, ORMDL3, KDM7A, H3-7, UBE3A, LRRC28, DOCK7, B3GALT2, H2AC21, SSBP2, TPI1, HACE1, PTTG1, THAP4, ABHD17B, UBC, CSKMT, RB1CC1, STARD4, MOAP1, TCEANC, PYHIN1, IGLL1,
RPL9, CEP350, IKZF3, UTY, TRIM13, ZNF544, GREB1L, NSA2, H2BC14, TRO, RPL34, ACAP1, GFY, CD151, CRBN, NFATC4, HMMR, ZNF107, WDR76, RNF169, POF1B, ERCC5, GRPEL2, BFAR, ASCC3,
DUSP16, EIF4A2, DHX34, MRPS31, AURKAIP1, USP38, PTPN4, CD3D, BORA, SYF2, PTPRS, DENND1B, ZNF765, CCDC171, ZNF121, STK26, SMAD2, SSR2, TAF9, PLIN2, BAZ2B, EEF1A1, LDHB, MOCS1, ZBED6,
SH3GL3, UBE2D3, GRAP2, ITGA5, FOSB, VAT1, BRD10, RPL6, IPO5, STS, PPM1A, LDLRAD4, ANKRD28, TMEM97, DCHS1, VRK1, CCT5, TCF12, REPS1, AMBRA1, BBIP1, PDGFA, GALNT18, ZNF490, ZNF736,
OPHN1, PLCG2, TBCK, SUMO2, ACSF3, RPL13A, KIF18A, P3H3, OLA1, TTC7A, ORC4, ZNF430, SCAF11, RPL35A, C12orf57, IMPDH2, NUP98, H2AC20, SHISA5, ZBTB44, ADAM32, SLC8A1, PHF7, MND1, USP25,
NPTX1, GASK1A, DMD, TET2, TRPM5, SDE2, RPL39, RPS3, CFAP20, ZC3H6, TMEM59, TLCD4, CDK17, ZC4H2, AMFR, RNASEH2B, VPS51, RGPD1, MUC3B, ADPRM, PRIM1, RAB37, KANSL1, SAP30, CDKAL1,
GPR19, H3-3B, PLEKHA3, H3C7, ERVH48-1, NKAIN3, POU3F2, TOR1AIP2, SLC4A7, BOLA2B, H2BC4, NEU3, ATRNL1, MPC2, IL10RB, ITGAL, AMN1, ZNF8, CLDN1, RPL7, MTR, HIVEP2, BRIP1, CD84, SAMSN1,
C1orf54, TRAT1, TNIP1, GOLGA3, PPARG, SNRPD2, RPS13, ECT2, RAB33B, BAHCC1, EIF3D, ARL4A, RC3H1, CD69, MIB1, CANX, RPS4Y1, ZNF22, ANKRD36, CEP57, SLC5A3, BACE2, KCNN3, MAN1A1, EIF3I,
N4BP2L1, TSSC4, DUSP8, RPLP2, RNASEH2A, SERGEF, TTC17, CEP57L1, S100A9, RAB20, ANKRD36C, DDB2, RAPGEF6, ZNF485, RAP1GDS1, KLHL15, SLC35F5, MAN1A2, DNAJB1, CFTR, MGA, KDM1A, KIZ, PTPN2, TMED7,
VAPA, LGMN, CEP128, MORF4L2, BTG3, FUT8, RPL30, EIF3G, HHLA1, XRCC5, H1-6, TMEM123, TERT, MYZAP, ZMYM2, AKR1C3, TAMALIN, UBA52, ZNF573, MACO1, ZEB2, TSHR, SERPINB9, ZNF28, RNF13,
IRAG2, SLU7, ZNF638, TRIM37, ZNF766, WDR36, ZNF493, FYRD1, JMJD1C, RPL37, SERINC5, SNX13, SLC22A25, CNRIP1, GOLGA6L25, SELPLG, CAMLG, MUSK, GPBP1L1, MUC4, TMEM41B, IGBP1, EID1, PCM1, TMEM135,
RAB26, TNFAIP3, PGM2L1, NUPR1, GPALPP1, GABRA1, FAM135A, SCAMP1, TET1, TENM1, ELOVL4, AKAP12, DCAF16, TBC1D4, TDRD3, EEF1D, ACTG1, DPEP1, RNF139, CRABP1, CD1C, TMEM212, CHD9, NMNAT3, CEP97,
MDM4, WDR74, ILF2, ZNF506, GYPC, SPC24, FLII, TXNIP, ZNF543, ZNF12, IFITM1, DIS3, SMAD4, CCR9, RPL23A, OGN, ACAP2, RPS29, STK39, FBXO25, RSL1D1, ATF7IP, POLR1D, CD47, DNAJC3,
FYCO1, ZNF652, SELL, EIF4A1, ARHGAP5, RPL29, BRWD1, TOPORS, BBC3, MEGF11, SAMTOR, FAM171B, ZNF738, GNPDA1, PTGER4, RRM1, KDM5A, COQ10B, GDI2, OR10T2, ZNF730, BLOC1S6, PSG4, PCSK5, SLPI,
BEST3, ZNF772, N4BP2L2, HACD3, RPS15, RCSD1, LRIF1, RPL38, CALCOCO1, VDAC1, PRIM2, MAGEH1, NEDD4L, ASH1L, HSD11B1L, LNPEP, TMEM107, IVNS1ABP, RSRC1, ITGA4, RO60, P4HA2, RPS17, ZNF85, CD96,
TBL1XR1, RPL21, DAB2, COX18, PDCD2, FIP1L1, CPNE6, HSD17B11, IZUMO4, OR52L1, ICAM2, ZNF138, KBTBD11, ZNF845, FBXL5, POMK, TFDP2, THSD7A, DPYSL2, RBM15, ABCG1, SLC12A2, RESF1, ZBTB20, SKA3,
EIF3F, ZNF429, LETM1, RBPJ, CCT4, RMND5A, AK4, RBMX2, RPS4X, RNF19A, DENND5A, TMEM106B, BNIP3L, PRCP, EGR1, LRR1, BCL11B, SERPINH1, RPL10A, ALDOC, INTU, CAMK4, TEF, ZNF280D, PTCH2,
H2BC26, SOX5, RPL39L, ATP11B, KCNG3, H2BC21, NEDD9, MKNK2, PSEN2, JUN, PFKFB4, RPL11, RPS8, UBE2F, EFCAB13, HACD4, NBEAL1, STRN3, EIF3E, TMIGD2, PTCRA, KLK15, PARD6B, AGTPBP1, SLC41A1,
MPHOSPH9, UBA6, EIF3L, PCDHB11, GJA3, LOC112694756, LIN7C, NDUFB5, CHCHD7, ZNF726, METTL9, BHLHE40, OR6Y1, PAWR, RPL31, TPP2, CDKN1B, CASP4, ZNF451, RPLP0, SERP1, CFAP68, ZNF587B, GXYLT2, NDUFS1,
CDC42SE2, ZBTB33, CHML, UBASH3B, SCUBE2, MDM2, RPL14, ZNF148, CTNNB1, MB21D2, H2AC25, PTDSS1, AFF3, ENO1, FAT1, CIB2, ARHGAP12, SMPD3, OMA1, LCK, P2RY1, UBA2, TMEM225B, TBC1D31, RETREG3,
OXNAD1, RPS19, OLFML3, SAMD13, SBF2, PALM2AKAP2, H3C13, PRR33, PLD5, RLF, ARID2, TIMP2, POLGARF, ADAMTSL3, SPON2, ELP4, CXorf38, FCHSD1, CLN5, KLHL6, TMEM239, HID1, KALRN, ZNF586, HHIP,
ZNF100, HDAC5, UBE2E2, RUVBL2, NREP, TIGD1, ITPR2, MAB21L3

Study: GSE182680, GSE182683
